Organism: Homo sapiens
Source: Enrichr library LINCS L1000 Chem Pert
Set type: genes differentially expressed after treatment with a drug or compound
Resource: https://clue.io/

Up-regulated or higher (37):
AASS, ABCA1, ALDOB, ARL4C, BMP3, CAPRIN1, CDHR1, CLOCK, CNOT3, DCAF11, DDX4, DTL, EIF5A, ERG, ERG28, FASTKD5, GOLGA2, HADHA, HHEX, HNRNPR, HSPH1, IGHM, IL27RA, ITIH4, KDM4B,
MELK, NCAPD2, NR4A3, NRF1, PRAF2, PRDM10, PRDM16, PTK2B, QKI, SMC1A, SYNGR3, ZNF862

Down-regulated or lower (26):
- ACSBG1 (acyl-CoA synthetase bubblegum family member 1)
- ADM (adrenomedullin)
- AOX1 (aldehyde oxidase 1)
- APEH (acylaminoacyl-peptide hydrolase)
- ASIC2 (acid sensing ion channel subunit 2)
- ASPH (aspartate beta-hydroxylase)
- ASPN (asporin)
- BAHCC1 (BAH domain and coiled-coil containing 1)
- BAIAP3 (BAI1 associated protein 3)
- BIRC3 (baculoviral IAP repeat containing 3)
- BMAL1 (basic helix-loop-helix ARNT like 1)
- BRF2 (BRF2 general transcription factor IIIB subunit)
- C2 (complement C2)
- CACNB1 (calcium voltage-gated channel auxiliary subunit beta 1)
- CAPRIN1 (cell cycle associated protein 1)
- CCDC33 (coiled-coil domain containing 33)
- CCDC40 (coiled-coil domain 40 molecular ruler complex subunit)
- CCL5 (C-C motif chemokine ligand 5)
- CD163 (CD163 molecule)
- CDC14B (cell division cycle 14B)
- CDKN2D (cyclin dependent kinase inhibitor 2D)
- CHRNG (cholinergic receptor nicotinic gamma subunit)
- CPSF7 (cleavage and polyadenylation specific factor 7)
- DCP1A (decapping mRNA 1A)
- F11R (F11 receptor)
- GNA11 (G protein subunit alpha 11)

Set: CPC008 A375 6H-ncgc00182361-01-10.0
